Organism: Homo sapiens
Source: PTMsigDB
Category: sites that change under a drug in P100 assays

Proteins with sites that go up (109):
- AKIRIN1 (akirin 1): S22 up
- AMPD2 (adenosine monophosphate deaminase 2): S168 up
- ANAPC1 (anaphase promoting complex subunit 1): S688 up
- ANKZF1 (ankyrin repeat and zinc finger peptidyl tRNA hydrolase 1): S533 up
- ANLN (anillin, actin binding protein): S927 up
- ANP32A (acidic nuclear phosphoprotein 32 family member A): S17 up
- ATG16L1 (autophagy related 16 like 1): S268 up; S287 up
- BBX (BBX high mobility group box domain containing): S243 up
- CAAP1 (caspase activity and apoptosis inhibitor 1): S312 up
- CAMSAP1 (calmodulin regulated spectrin associated protein 1): S629 up
- CAP1 (cyclase associated actin cytoskeleton regulatory protein 1): S308 up
- CDC25B (cell division cycle 25B): S249 up
- CDC42EP3 (CDC42 effector protein 3): S144 up
- CDCA3 (cell division cycle associated 3): S68 up
- CDK12 (cyclin dependent kinase 12): T692 up
- CEP170B (centrosomal protein 170B): S1114 up
- CLIP1 (CAP-Gly domain containing linker protein 1): S204 up
- CWC22 (CWC22 spliceosome associated protein): S829 up; S61 up
- DPYSL3 (dihydropyrimidinase like 3): T509 up
- DYNC1LI1 (dynein cytoplasmic 1 light intermediate chain 1): S516 up
- EBAG9 (estrogen receptor binding site associated antigen 9): S36 up
- EHMT2 (euchromatic histone lysine methyltransferase 2): S197 up
- EIF3F (eukaryotic translation initiation factor 3 subunit F): S258 up
- ERRFI1 (ERBB receptor feedback inhibitor 1): S461 up
- FKBP15 (FKBP prolyl isomerase family member 15): S311 up
- FOXN3 (forkhead box N3): S448 up
- GIGYF2 (GRB10 interacting GYF protein 2): S30 up
- GON4L (gon-4 like): S1255 up
- GPBP1L1 (GC-rich promoter binding protein 1 like 1): S49 up
- HCFC1 (host cell factor C1): S666 up
- HMGA1 (high mobility group AT-hook 1): S44 up
- HNRNPA2B1 (heterogeneous nuclear ribonucleoprotein A2/B1): S225 up
- HNRNPLL (heterogeneous nuclear ribonucleoprotein L like): S68 up
- HNRNPM (heterogeneous nuclear ribonucleoprotein M): S618 up
- HNRNPU (heterogeneous nuclear ribonucleoprotein U): S4 up
- HSPB1 (heat shock protein family B (small) member 1): S82 up
- IER3 (immediate early response 3): S31 up
- IGF2R (insulin like growth factor 2 receptor): S2409 up
- INTS10 (integrator complex subunit 10): S231 up
- ITGB4 (integrin subunit beta 4): S1474 up
- JPT1 (Jupiter microtubule associated homolog 1): S87 up
- KIFAP3 (kinesin associated protein 3): S60 up
- LEMD2 (LEM domain nuclear envelope protein 2): S499 up
- LMNA (lamin A/C): S404 up
- LRRC41 (leucine rich repeat containing 41): T327 up
- MAP1A (microtubule associated protein 1A): S1172 up
- MAP7D1 (MAP7 domain containing 1): S446 up
- MARCKSL1 (MARCKS like 1): S36 up
- MARK3 (microtubule affinity regulating kinase 3): S400 up
- MTA1 (metastasis associated 1): T564 up
- MTFR1 (mitochondrial fission regulator 1): S290 up
- MTFR1L (mitochondrial fission regulator 1 like): S238 up
- NAP1L1 (nucleosome assembly protein 1 like 1): S69 up
- NCAPH (non-SMC condensin I complex subunit H): S81 up
- NCOR1 (nuclear receptor corepressor 1): S1281 up; S2184 up
- NES (nestin): S746 up
- NUMA1 (nuclear mitotic apparatus protein 1): S1225 up; S1969 up; T2106 up
- PATJ (PATJ crumbs cell polarity complex component): T335 up
- PCM1 (pericentriolar material 1): S93 up
- PHF3 (PHD finger protein 3): S1898 up
- PIMREG (PICALM interacting mitotic regulator): T74 up
- PPFIBP1 (PPFIB scaffold protein 1): S37 up
- PPP1R35 (protein phosphatase 1 regulatory subunit 35): S52 up
- PTGES3 (prostaglandin E synthase 3): S113 up
- RANBP2 (RAN binding protein 2): S788 up
- RASAL2 (RAS protein activator like 2): S928 up
- RBM15 (RNA binding motif protein 15): S765 up
- RBM7 (RNA binding motif protein 7): S136 up
- RGPD3 (RANBP2 like and GRIP domain containing 3): S789 up
- RHBDF1 (rhomboid 5 homolog 1): S76 up
- RIC1 (RIC1 partner of RAB6A GEF complex): S1037 up
- RICTOR (RPTOR independent companion of MTOR complex 2): S21 up
- RIPK1 (receptor interacting serine/threonine kinase 1): S320 up
- RIPK2 (receptor interacting serine/threonine kinase 2): S393 up
- RNF20 (ring finger protein 20): S138 up
- RPRD2 (regulation of nuclear pre-mRNA domain containing 2): S1099 up
- RPS8 (ribosomal protein S8): T130 up
- RSBN1 (round spermatid basic protein 1): S547 up
- SH2D4A (SH2 domain containing 4A): S315 up
- SH3GL1 (SH3 domain containing GRB2 like 1, endophilin A2): S288 up
- SIK2 (salt inducible kinase 2): S587 up
- SIN3A (SIN3 transcription regulator family member A): S860 up
- SREK1 (splicing regulatory glutamic acid and lysine rich protein 1): T363 up
- SRRM2 (serine/arginine repetitive matrix 2): S2449 up
- SSH1 (slingshot protein phosphatase 1): S937 up
- STIM1 (stromal interaction molecule 1): S608 up
- SURF6 (surfeit 6): T229 up
- TAB2 (TGF-beta activated kinase 1 (MAP3K7) binding protein 2): S524 up
- TACC1 (transforming acidic coiled-coil containing protein 1): S10 up
- TLE1 (TLE family member 1, transcriptional corepressor): S286 up
- TNS1 (tensin 1): T775 up
- TOB2 (transducer of ERBB2, 2): S222 up
- TP53 (tumor protein p53): S392 up
- TP53BP1 (tumor protein p53 binding protein 1): S1094 up
- TRA2A (transformer 2 alpha homolog): T202 up
- TRAFD1 (TRAF-type zinc finger domain containing 1): S327 up
- TRIM24 (tripartite motif containing 24): S811 up
- TRIM47 (tripartite motif containing 47): S588 up
- TSC2 (TSC complex subunit 2): T1393 up
- UBAP2 (ubiquitin associated protein 2): S473 up
- USP24 (ubiquitin specific peptidase 24): S1299 up
- VASP (vasodilator stimulated phosphoprotein): S239 up
- VIM (vimentin): S420 up
- WAC (WW domain containing adaptor with coiled-coil): S64 up
- WASL (WASP like actin nucleation promoting factor): S430 up
- ZMYND8 (zinc finger MYND-type containing 8): S425 up
- ZNF24 (zinc finger protein 24): S274 up
- ZNF622 (zinc finger protein 622): S143 up
- ZZEF1 (zinc finger ZZ-type and EF-hand domain containing 1): S1540 up

Proteins with sites that go down (73):
- A9Z1X7: S547 down
- ABI1 (abl interactor 1): S225 down
- AKIRIN2 (akirin 2): S21 down
- BCLAF1 (BCL2 associated transcription factor 1): S496 down
- CAPZA1 (capping actin protein of muscle Z-line subunit alpha 1): S9 down
- CASZ1 (castor zinc finger 1): S57 down
- CCNT2 (cyclin T2): S480 down
- CDC42EP4 (CDC42 effector protein 4): S292 down
- CEP128 (centrosomal protein 128): S1008 down
- CEP170 (centrosomal protein 170): S466 down; S838 down
- CSNK2B (casein kinase 2 beta): S209 down
- CTTN (cortactin): T401 down
- DTL (denticleless E3 ubiquitin protein ligase adapter): T429 down
- EEIG1 (estrogen-induced osteoclastogenesis regulator 1): S251 down
- ERBIN (erbb2 interacting protein): S1286 down
- FOXK1 (forkhead box K1): S213 down
- GSK3A (glycogen synthase kinase 3 alpha): Y279 down
- HEXIM2 (HEXIM P-TEFb complex subunit 2): S29 down
- HSP90AB1 (heat shock protein 90 alpha family class B member 1): S255 down
- IBTK (inhibitor of Bruton tyrosine kinase): S1045 down
- ILKAP (ILK associated serine/threonine phosphatase): S13 down
- IRS2 (insulin receptor substrate 2): T350 down
- JCAD (junctional cadherin 5 associated): S885 down
- KIAA1671 (KIAA1671): S1019 down
- LARP1 (La ribonucleoprotein 1, translational regulator): S548 down; S521 down
- LMO7 (LIM domain 7): S300 down
- LRRFIP1 (LRR binding FLII interacting protein 1): S16 down
- MAP2 (microtubule associated protein 2): S315 down
- MATR3 (matrin 3): S188 down
- MFAP1 (microfibril associated protein 1): T267 down
- MICALL1 (MICAL like 1): S471 down
- MINK1 (misshapen like kinase 1): S701 down
- MLF2 (myeloid leukemia factor 2): S238 down
- MRE11 (MRE11 double strand break repair nuclease): S688 down; S689 down
- MSL1 (MSL complex subunit 1): S126 down
- MTCL1 (microtubule crosslinking factor 1): S196 down
- MVB12A (multivesicular body subunit 12A): S232 down
- MYOF (myoferlin): S1915 down
- NECTIN2 (nectin cell adhesion molecule 2): T459 down
- NPHP4 (nephrocystin 4): S142 down
- NUMBL (NUMB like endocytic adaptor protein): S224 down; S324 down
- NUP153 (nucleoporin 153): T699 down; S687 down
- PACS2 (phosphofurin acidic cluster sorting protein 2): S453 down
- PCYT1B (phosphate cytidylyltransferase 1B, choline): S315 down
- PGM1 (phosphoglucomutase 1): S117 down
- PHF6 (PHD finger protein 6): S199 down
- PHLDB2 (pleckstrin homology like domain family B member 2): S204 down
- PHRF1 (PHD and ring finger domains 1): S973 down
- PLEKHA5 (pleckstrin homology domain containing A5): S855 down
- PLIN3 (perilipin 3): S241 down
- POLR2A (RNA polymerase II subunit A): S1864 down
- PPP2R5D (protein phosphatase 2 regulatory subunit B'delta): S89 down
- PRKACA (protein kinase cAMP-activated catalytic subunit alpha): T198 down
- RABGAP1 (RAB GTPase activating protein 1): S42 down
- RBM15B (RNA binding motif protein 15B): S562 down
- RC3H2 (ring finger and CCCH-type domains 2): S808 down
- RTN4 (reticulon 4): S15 down
- SCYL2 (SCY1 like pseudokinase 2): S677 down
- SEPTIN7 (septin 7): T426 down
- SERBP1 (SERPINE1 mRNA binding protein 1): S234 down
- SF3B1 (splicing factor 3b subunit 1): T227 down
- SIPA1 (signal-induced proliferation-associated 1): S67 down
- SLBP (stem-loop histone mRNA binding protein): S23 down
- SNW1 (SNW domain containing 1): S232 down
- SOX5 (SRY-box transcription factor 5): S439 down
- STK10 (serine/threonine kinase 10): S454 down
- SYNPO (synaptopodin): S685 down; S754 down
- TRA2B (transformer 2 beta homolog): T201 down
- TTYH3 (tweety family member 3): S496 down
- U2SURP (U2 snRNP associated SURP domain containing): S37 down
- UBE4B (ubiquitination factor E4B): S105 down
- WDR70 (WD repeat domain 70): S638 down
- XRCC6 (X-ray repair cross complementing 6): T455 down

Proteins with sites that go both ways (9):
- AHNAK (AHNAK nucleoprotein): S5763 up; S93 down; S3412 up; S5552 up; T3366 up; T4766 up
- MICAL3 (microtubule associated monooxygenase, calponin and LIM domain containing 3): S1649 down; S1310 up
- CNOT12 (CCR4-NOT transcription complex subunit 12): S1545 down; S1652 up
- EEF2 (eukaryotic translation elongation factor 2): T57 up; S502 down
- PLEC (plectin): S21 up; S4382 down
- NPM1 (nucleophosmin 1): T199 up; S4 down
- LMNB1 (lamin B1): S23 up; S391 down
- PHLDB1 (pleckstrin homology like domain family B member 1): S324 up; S461 down
- MAP4 (microtubule associated protein 4): S825 up; S1010 down

Signature: TRAMETINIB
